# Carbidopa (monohydrate)_A549

Organism: Homo sapiens
Source: Harmonizome dataset Tahoe Therapeutics Tahoe 100M Perturbation Atlas
Set type: drug perturbation
Association: gene-drug perturbation associations by differential expression of gene following drug perturbation
Measurement: gene expression by RNA-seq

Carbidopa (monohydrate) perturbation in A549 cell line (Tahoe Therapeutics)

Increased expression (100):
GBE1, NDRG1, UACA, DGKD, PTPRJ, FNDC3B, SERPINE1, MDM2, AKAP12, CA12, SPAG9, GPC6, FA2H, SHB, GRB10, PTBP3, P4HA1, ARHGAP26, HIP1, SERPINB1, NGLY1, SMAD3, FAM13A, STC1, KCTD9,
FLNB, PRELID2, ESYT2, SLC25A37, BIRC6, DUSP5, ADAM17, SEC24A, TRPM7, YEATS2, KMT2E, OGA, FMNL2, PRAG1, ERO1A, GPRC5A, TAOK1, MINDY2, RNF145, SMG1, HELZ, AXL, PLOD2, TBC1D22A, PDE8A,
TAF15, ZFP36, MAP3K2, SP3, UBR5, BIRC3, SETD5, TNFAIP8, PFKP, ZNF292, DDX60L, RNF24, SLC41A2, PKM, ZNF638, PFKFB3, CD99, SRP54, BABAM2, USP3, DHRS3, CDCP1, BACE2, CD46, R3HCC1L,
EIF2AK2, KCMF1, PYGL, AKT3, ARID4B, HIPK2, MAP4K3, PHF21A, AGPAT5, WASF2, TMEM165, PLEKHA1, ZBTB25, CFDP1, MTSS1, SUZ12, PHC3, NEMF, DDX17, CDCA2, UBA6, SPATS2, ARL5B, PHLDA1, ANKIB1

Decreased expression (100):
TMSB10 FTL FTH1 GAPDH PAPPA ANXA2 EXT1 KYNU PHLDB2 POTEF VCL RPS19 LDHA ARIH1 IGFBP3 TPT1 RPLP1 EGFR RPL23 RPL12 ZSWIM6 ALCAM KRT81 ABL2 PALM2AKAP2
CD55 ARL6IP1 PDE10A RPLP0 MAP1B ANXA1 VIM SRGAP1 TFPI RHCG HNRNPA2B1 DOCK5 MT2A RFFL VMP1 PPP1R15A TPM1 RPS16 NTN4 LOC112694756 RPL13A GLIS3 ENO1 RAB7A EIF1
DYNC1H1 KRT7 EZR OSMR TNS3 SLC35F3 PDLIM5 TOP2A SMURF2 DDX5 LMO7 CSGALNACT1 YWHAE ATP2B1 HSPA5 BICC1 RAI14 KRT18 FBXO11 AHNAK2 MKLN1 TKT RACK1 PDE4D BZW1
TM4SF1 CCDC88A AKAP13 PTPRM EHBP1 RPL19 RPS5 S100A6 LPP PABPC1 TNFRSF10D RPL11 NR3C1 PTK2 SP100 YWHAZ PCBP2 MCTP1 WWC1 PFN1 RSPO3 ACTN4 IGF1R RPS6 RPL31
